Set: CRCGN015_MCF10A.WT.HP_24H:E11
Species: Homo sapiens
Database: Harmonizome dataset Carcinogenome Chemical Perturbation Carcinogenicity Signatures
Description: 4,4'-methylene-bis(2-methyl?aniline) 33.66 um perturbation at 24 h in MCF10A.WT.HP (Carcinogenome)
Set type: small molecule perturbation
Association: gene-small molecule perturbation associations by differential expression of gene following small molecule perturbation
Measurement: gene expression by L1000 assay

Increased expression (439):
MSRA, TSKU, HLA-DMA, KCTD5, RPL39L, AMDHD2, FIS1, PYCR1, SUV39H1, EZH2, MKNK1, TOM1, PSMD3, AKT1, MECR, KDELR1, TLCD3A, HMG20B, CNPY3, SRC, CASC3, INPP4B, DUSP14, WIF1, SYNGAP1,
ABHD4, MCOLN1, SMARCD2, USP18, CAPNS1, SYNGR3, SLC25A11, PCBD1, PPIC, CPSF4, DHPS, PLA2G15, COPS7A, NT5DC2, GIPC1, RELB, PMF1-BGLAP, ASPSCR1, SLC1A3, ZNF282, IL2RB, C1QA, USP5, VPS45, ABHD6,
PNKP, PDLIM1, RHOH, SLC25A1, P2RX4, TRAPPC3, CYFIP1, C1QB, SPAG7, ZNF146, VWA1, GCLC, STRADA, MED24, EEF2, ALOX5AP, GET3, NIPSNAP1, CMTR1, SULT2B1, MPDU1, DNAJC24, KLHL22, PRR5, FCER2,
FASTK, GALE, NUCB1, TBX2, PAK4, ARFIP2, DNM1, CST7, GSTA4, MAP2K2, ARF5, BHLHE40, PLTP, CXCR4, SH3GLB2, LTF, CLTC, SMG9, DRAP1, U2AF2, MRPS2, TCTA, CDK19, TRIM16, CD69,
PLOD3, ATP6V0E2, UBE2S, UBE3C, MRPL12, TMEM187, TRAP1, NBAS, BTBD2, ADAM15, VCY1B, SNAP25, AAAS, DNM2, PRMT1, AKR1A1, TRAF1, GRIA2, ATG7, SYMPK, PTMS, MCUR1, PLCB3, DNAJB2, NPLOC4,
LAG3, NUP88, AQP4, CBR1, RHBG, BATF3, CHPF, KLHL26, COL4A2, PTGES2, AGR2, PTCD1, MLLT11, MOSPD3, TRIP6, TWF2, TRIM37, YJU2B, MTA1, NOP53, RBM42, COG2, S100B, EVL, TLK2,
ENO2, MED15, RAB4B, ABCA6, TCFL5, COMT, VPS72, DGCR6L, THTPA, CENPB, TSEN2, DAPK3, LRP10, HEATR6, TUBB4A, TRIM25, ACIN1, GADD45GIP1, CADM4, MAPK6, UNC13D, MVD, ZNF428, AP1B1, CD151,
CD2, BRIX1, STX4, COG4, GNB1L, MBTPS1, EML3, ENPP2, SCARB1, EPHB3, POLD4, TBC1D17, ELOVL5, PHKB, TBX19, AKT2, NLRP2B, DUS1L, NAPSA, CDK6, PLS1, BIN2, LAIR2, MAP3K6, PRPF31,
MCM3, PRKCD, GALNT15, TTC38, SFTPB, UBE2L3, LGALS8, MAN2B1, VSIG4, FAM193B, KIFAP3, NNT, MRGBP, GABRA1, DRC9, KAT5, UPF1, FLOT1, RING1, PGAM4, POMGNT1, ANO10, MREG, SECISBP2L, CXCL13,
DBNDD1, UBE2M, ALG6, ZNF862, CWC25, NR1H2, UCK2, CYB561, RPRD2, TSC22D4, MYO18A, ITPKC, MSX1, ZNF518A, GNB2, GZMH, KXD1, ARHGEF12, GZMA, EMID1, RPS6KB1, P4HB, HPGD, SRRM5, CLCN3,
PSMB5, PRKAG1, NUP133, SLC27A5, ABCB6, TMEM147, POP5, MLF2, RHOA, PRAME, MAN1B1, TLE5, SPTBN4, KCTD7, PGC, HPR, UTP18, SLC25A10, ABCG2, BCL7B, HPGDS, PTPRJ, HOPX, KLHDC3, YIPF2,
APBA3, CNTLN, PSMD8, THAP7, GMPPA, DENND2D, STX10, SSNA1, RXRA, SIDT1, NAGA, RSU1, SLC11A2, POLR1A, REXO2, FCER1G, FAM3C, MELTF, VTA1, NXT2, B4GALT3, PCDHB16, DMAC2, MRM3, PRUNE1,
MEOX2, ATP9B, TUBD1, GALK1, DENND2B, MEX3D, ZBTB32, WBP2, CLDN4, GAS2L1, NAA15, GRWD1, LCP2, PACSIN3, ATP6V1F, PCNA, ZDHHC18, ARL6IP4, SLC39A1, CLPTM1, POLR2J3, CASP7, PSMD9, PDK2, UBL3,
BOLA1, PYROXD1, OGDH, PPIE, EFNA3, RAB35, B3GAT3, YWHAH, KRT1, MAST2, KYAT1, ZBTB24, TMEM259, CFHR3, PARVB, MMP14, PPP2R1A, BLVRB, MAPKAP1, NDUFA3, GPS1, OPA3, ARL5A, BCAS4, ARMC6,
HLA-DMB, NT5C, PMM1, GALNT1, UFC1, TRPM2, PCBP4, ALX1, ZAP70, MIA, AARS1, ASIC1, SPOUT1, DNAL4, LYPD3, PPP2R5D, OXA1L, CPAP, SDHAF1, COL4A1, MICAL3, LTBR, ACTN4, ADGRL1, ELAVL1,
RHOB, CDC42EP4, NEDD8, ISOC2, CCDC86, PMVK, SF3B4, CHI3L2, SYT2, TMEM161A, ZDHHC24, ECHDC2, ETHE1, SNX11, ZNF212, KIF5B, IL32, PYGL, ALG12, TMEM168, PSD4, CDC37, DTNA, AP5M1, YJU2,
KRI1, IRF3, GSAP, DIO2, ZNF571, KCTD13, ICAM3, CUL7, POLR2F, PSORS1C2, FADS2, CHERP, MYT1, LZTR1, INTS12, PKIG, CDKN2B, LMO4, MLST8, CDC42EP1, RTL8C, NABP2, ZIC1, SCN1B, ABHD17A,
CCL4, ATP6AP1, INO80B, HMGCL, RELA, LGALS7B, GPM6A, P3H3, ILRUN, MKS1, RHOC, CDH18, MYC, CYB5A

Decreased expression (397):
IARS2, XPNPEP1, CDPF1, RPN1, SMNDC1, NGRN, GDF15, NUP93, AGL, MTFR1, USP22, MRPL18, LRRC41, NUDT9, PRPF4, CAB39, ADD3, CYCS, ELAC2, CBR3, LBR, SGCE, PCNP, DDX27, TBPL1,
CRYZ, TM9SF2, LSM5, POLR2K, CCNH, AZIN1, UCHL3, GOLT1B, BID, TFDP1, PRCP, DDX42, UFM1, CCP110, PTPN1, HAUS2, FBXO21, PDE1A, PRKX, ILKAP, SGK1, TM9SF3, GLOD4, PHKG2, UBE2C,
RBM22, PSMB10, SERPINE1, BAG3, TXNDC9, MSN, RAP1GAP2, HAT1, ISOC1, ARHGAP29, SDHB, THBS2, TGIF2, MOK, CXCL12, CPE, AIMP2, UBR7, ARFGEF1, CNDP2, DECR1, FZD6, FNBP1L, VPS28, DNAJB4,
TIMP1, TFPI2, G3BP1, LAMTOR3, ZNF250, ZC2HC1A, ID1, PAQR3, MSMO1, ZFAND1, FAM168B, SLC35F2, TAF1A, TOPBP1, UBQLN2, KHDC4, DENND1A, PSME1, ATP6V0B, RDH14, EAPP, ENOPH1, PTGER2, HTRA1, SLC44A1,
SETD4, SOAT2, CIAPIN1, CDKN1B, HSPH1, GNAI1, ATRAID, DSG2, ACVR1, JADE3, THNSL1, PPIP5K2, TIMCC, GNG5, ANXA7, OSBPL11, PF4, ZNF165, IFRD2, VCAN, WWP1, SARAF, FAIM, CUZD1, ADI1,
EBAG9, BRCA1, ENY2, WRN, MSLN, PEX11A, THAP11, TPP2, UBE2W, TRIM45, CNBP, HMCES, TNS4, RECK, GLIPR1, HSF2BP, ATP6V1H, GARS1, WDR3, SMARCC1, CCND3, ZC3H7A, ADGRG6, STXBP2, PSMG1,
ANKRD6, MAT2A, PCBP1, TWSG1, POLK, LPGAT1, MED7, ADIRF, DENND10, JRKL, POGLUT2, MXRA8, MKNK2, BICC1, AASDHPPT, CTBP2, BOLA2B, MACO1, CRISPLD2, NKAPD1, RPA3, ABRAXAS2, DCUN1D2, RCOR3, WASHC5,
RWDD3, ZNF623, COQ8A, STAU1, TATDN2, WWC1, PPARGC1A, AHSA1, DYNC2LI1, EBNA1BP2, TERF1, GPR20, WBP1L, SLC25A46, ZNF217, THBS1, PDGFC, DYRK3, NAA16, PTK2, DNAJC5, FAM13B, YWHAZ, DPEP1, FKBP14,
PTPN14, AREL1, SQOR, ZNF215, IMPACT, RB1, UROS, SDHD, IGF2, PELI1, SEC24B, LY75-CD302, ATP6V1G1, ATP6V1C1, WDR73, ASAH1, KDM3A, CTRL, COL10A1, COPS8, TAOK1, PPEF1, YIPF4, PRKAR2B, GRAMD1C,
ELOC, MED4, SLC22A8, ALCAM, PDE10A, CNIH4, TBL1XR1, CYRIA, RAI2, ARL2BP, ANKRD55, TUBB6, RUVBL1, POLD3, PRKCI, PPCS, SMIM40, LRIG2, WDR43, PNMA8A, PLSCR1, AP3S2, WDR26, CCNB2, TTC19,
PNPLA4, MCMBP, ORC6, TEX10, NCK2, ITGA2, LCMT2, TOB1, AOX1, DAPP1, EEF1E1, FUBP1, ERLIN2, CD40LG, NOLC1, RAB21, IFNGR1, COASY, TIMM17B, CAMSAP2, TOMM34, SDCBP, SH3BP5, DDX10, MPO,
FNDC3A, THBD, CSPP1, CCN2, MAP4K3, GNG11, MYL9, UMOD, RAP1B, ZBED2, ARID4A, PHF10, PMS2, RABGGTB, STAMBP, ISYNA1, KLF3, ZNF706, KIF2C, ANKS1A, ARFGEF2, TRPC1, RPGRIP1L, TGDS, HTN3,
HAL, DDIT4, UGT2B28, CPSF7, PROSER1, ZNF611, ADAM17, SLC12A2, MSL3, PSMA7, NFU1, ALPK1, LARP1, ZNF423, KDM3B, CELA2A, PRRG1, ANXA1, TIMM10, STARD7, BBIP1, PLEKHB2, MCFD2, VPS35, MMD,
GULP1, PSMC3IP, FAM114A2, COX6C, LYL1, PDE2A, NANS, CASP6, FANCF, PEX3, VPS33B, ATIC, ZNF7, ELOVL6, NUDC, HNRNPM, KIRREL1, CCT6B, CARS2, TIMM9, ADGRL4, DIP2A, OGN, MBNL1, FGD6,
HCCS, HNRNPK, NT5E, BPHL, CILP, MRS2, PNLIP, MPC1, SLC12A1, SNRPD3, MSANTD3-TMEFF1, EI24, HSPA9, ALG5, KPNA5, HIKESHI, AIG1, SLC35A3, ZNF721, CUL4A, PDIA3, PKP2, BMP6, ZMYM4, MTERF3,
ATG16L1, PRPF40A, ARHGEF17, GOLT1A, MBOAT2, DNAJB1, HACD2, PHOX2B, GTF2E1, ATG2B, FAM171A1, NUP107, BTG3, HEMK2, PTPN3, DARS2, NPHS2, ATP1B3, TCP1, SERPINI2, PDE8A, PRR13
